Organism: Mus musculus
Source: Enrichr library RNAseq Automatic GEO Signatures Mouse
Set type: genes differentially expressed between conditions of a GEO RNA-seq study

Up-regulated or higher (250):
1600014C10Rik, 9930111J21Rik2, Abi3, AC133103.5, Acp3, Acsbg1, Acvr2a, Add3, Adi1, Agap1, Ahr, Aim2, Aldh1l2, Antxr2, Anxa3, Apol9a, Apol9b, Aqp9, Arhgap25, Arhgef3, Arhgef6, Arl4c, Art2b, Asns, Atf5,
Atp8a1, Atp8b4, Bcr, Bltp3b, Capg, Cars1, Casr, Ccr5, Cd37, Cd52, Cd69, Cd72, Cd84, Cd86, Cd96, Cdyl2, Cebpb, Chac1, Chst2, Ckb, Cldnd1, Cmklr1, Coxfa4l3, Cpox, Csf2,
Cth, Ctsc, Ctss, Ctsw, Cttn, Cyp11a1, Cyp1a1, Ahrr, Cyp1b1, Ddit3, Dennd2d, Dpy19l3, Dusp6, Eaf2, Egr1, Lbp, Emp1, Enc1, Endod1, Eps8, Evi2a, Evi2b, Exoc3, F2r, Fcrl1, Fgf2,
Filip1l, Gbp9, Gja5, Glipr1, Glrx, Gm10132, Gm29094, Gm29394, Gm4366, Gns, Gpr15, Gpr55, Gpr83, Gpt2, Gvin-ps3, Gvin1, Gvin3, Gvin4, Hectd2, Heg1, Hic1, Cpd, Hspa1a, Iah1, Id2,
Ier5, Igfbp4, Igflr1, Ighd, Ikzf3, Il21r, Il27ra, Ildr1, Inpp4b, Ipcef1, Irag2, Itga6, Itgae, Itgb2, Itpr2, Izumo1r, Elk3, Klf2, Klhl5, Klhl6, Klrd1, Lair1, Lax1, Lclat1, Lhx6,
Lmo4, Lpar6, Lpxn, Lrrc8b, Lrrc8c, Maf, Map1b, Mef2a, Mgat5, Mib2, Ms4a4b, Mthfd2, Myo6, Myof, N4bp2l1, Nab1, Nars1, Ncmap, Ncoa2, Nek6, Neurl3, Niban2, Npas2, Npas4, Nr1d1,
Nsg2, Nt5e, Olfm2, Orai2, Osbpl2, Otulinl, P2rx7, Pacsin1, Padi2, Pag1, Parvg, Pck2, Pdlim5, Peli2, Phc2, Phf10, Pik3c2a, Plcl2, Pltp, Pou2af1, Prkcb, Prr5l, Psat1, Psph, Pycr1,
Rab11fip4, Ramp1, Rasa1, Rasa3, Rb1, Retreg1, Rigi, Rnaset2b, Rnf130, Rnf149, RP23-457I3.2, Rps13-ps2, Rrm2b, Sesn2, Sft2d2, Sh2d3c, Sh3bp5, Sh3kbp1, Skap1, Slamf6, Slc16a10, Slc1a4, Slc24a3, Slc25a33, Slc28a2,
Slc28a2b, Slc3a2, Slc43a3, Slc6a9, Slc7a3, Slc7a5, Lat2, Slc9a9, Slfn1, Slfn3, Smim14, Snn, Sorl1, Sox12, Sp110, Spin2c, St3gal6, St8sia1, Stab1, Stat1, Sting1, Stk40, Strbp, Synj2, Syt12,
Sytl2, Tagap, Tasp1, Tcf7, Tdrp, Tgfbr1, Tgfbr2, Tlr1, Tmcc3, Tmem154, Tns4, Traf3ip3, Treml2, Trib1, Trib3, Trim26, Trp53inp1, Tspan32, Tspyl4, Ttc3, Ube2q2, Unc93b1, Zdhhc20, Zmat3

Down-regulated or lower (250):
Lif, Clybl, Zfp395, Gale, Ntrk3, Ctla4, Stx11, Smtnl2, Osbpl9, Pdzk1ip1, Vamp3, Pde4b, Plod2, Sh3rf1, Nr4a3, Ptpn22, Bnip3, Pfkp, Epm2a, Bhlhe40, Rgs2, Ralb, Slamf7, Ccdc50, Gpr171,
Stat3, Syce2, Ripk2, Ikzf4, Gbe1, P4ha2, Il2, Nphp3, Inhba, Sema6b, Klf6, Rgs11, Mgarp, Pgm2l1, Kbtbd11, Ndrg2, Muc2, H1f0, 1110032F04Rik, Spred2, Pcgf5, Tgfb3, Nr4a2, Atp7b, Sh2d1a,
Plaur, Bend5, Gadd45b, Cdh23, Hk2, Higd1a, Slc41a2, Acadm, Ramp3, Unc119b, Icos, Map2k1, Gla, Nebl, Tbl2, Cblb, Pygl, Slc2a3, Tpi1, Lgr4, Sla, Gpr65, Gramd1b, Itpkb, Atp11b,
Abca1, Gem, Kdm4b, Sema4f, Jmjd6, Kctd12, Arrb1, Eno1, Csrnp1, AIM1, Vldlr, Adh4, Rhoq, Ak4, Prelid2, Selp, Crabp2, Ppp1r3b, Prkch, Zfp219, Vhl, Pafah1b3, Zbtb32, Smox, Pfkfb3,
Tmtc4, Il1rn, Mboat2, P4hb, Pfkm, Elovl6, Fzd7, Gapdh, Trps1, Tnfrsf9, Fosl2, Pfkl, Ifitm1, Il23r, Syt13, Fam117b, Espn, Pde1a, Fkbp1a, Mier1, Il24, Clcn3, Bcar1, Basp1, Tent5a,
Pkp2, Ccr4, Itga7, Nr4a1, Vps37b, Gtf2e2, Gipr, Sdc4, Gls2, Il17f, Zfp281, Pgm2, Galc, Sun1, Hk1, Rnf145, Pgam1, Il17a, Mxi1, Egln3, Armcx4, Pgp, Anxa2, Themis, Gimap5,
Scd2, Gad1, Tg, Hexim1, C1s2, Nhsl1, Gpr132, Gypc, Crem, Tubb6, Bsg, Gbp5, Slc16a3, Slc37a4, Bnip3l, Abcb9, Ccnd2, Plpp2, Il10ra, Mapre2, Epb41, Pgd, Tmtc2, Dpf1, Gm5559,
Ppme1, Il12rb2, Cst3, Ypel5, Scd1, Tnfrsf18, Slamf1, Plek, Itga3, Exosc6, Map3k8, Ttc39c, Arhgef10, Asph, Rnf19b, Armcx6, Pde7a, Appl2, Dnai4, Ifngr1, Mt2, Rundc3b, Selenbp1, Plcxd1, Myo16,
Adora2a, Scrt1, Tspan6, Dgat1, Glud1, Ostf1, C1qtnf12, Aldoc, Acp5, Egln1, Serpine1, Hilpda, Txnip, Cdkn1a, Ndrg1, Rpusd4, Slc2a1, Cfap144, Smim3, Chp1, Irs2, 2310022B05Rik, Tnfrsf4, Il1r1, Spata13,
Lamc1, Sccpdh, Sdf4, Sdcbp2, Ero1a, Marcksl1, Pim2, Cxcr4, Pkm, Abhd18, St6gal1, Usp49, Kcnc3, Pde4d, Mt1, Cd200, Hemk1, Bend4, Cyp2s1, Runx3, Gm10357, Nfil3, Satb1, Tirap, Tlcd1

Set: Anxiolytic Fgin-1-27 Ameliorates Pathogenic GSE128308 1
Study: GSE128308
